Gene list: LJP007 HT29 24H-CGP-60474-1.11
Species: Homo sapiens
Database: Enrichr library LINCS L1000 Chem Pert
Set type: genes differentially expressed after treatment with a drug or compound
Resource: https://clue.io/

Up-regulated or higher (143):
ACKR3, ADD3, ADGRF5, ADIPOQ, ALDH5A1, ANGPTL2, ANKRD36B, ANOS1, APBA2, ASPN, ATF3, ATP6V0E2, ATXN1, BAMBI, BCHE, CADM1, CCN1, CCN2, CD3D, CDKN2C, CEP350, CHAC1, CHI3L1, CILP, CKB,
CLEC2B, CLIC3, CLU, COL3A1, COL5A2, COL9A3, CSRP2, DACH1, DNAJC12, DST, DUSP1, ECHDC2, ECM1, EFHD1, EGFL6, EGR1, ERBB4, F2R, FHL1, FOS, FOSB, FRY, G0S2, GADD45B, GALC,
GATAD1, GBP1, GNG10, GOLGA8A, HACD1, HGF, HIP1, HLA-DQA1, ID4, IFI6, IFIT1, IFITM1, IGFBP2, IGFBP5, IL1R1, IL6ST, IRX5, ISG15, ITPR1, KIAA0485, LAMP3, LOC100272216, LOX, LRRC17, LTBP1,
MAP4K4, MEG3, METRN, MFAP3L, MICB, MMP19, MSX1, MT1F, MXI1, MXRA5, MXRA7, NAMPT, NEBL, NGRN, NIBAN1, NOTCH2NLA, NQO2, NR3C1, NR4A2, NREP, OBSL1, OLR1, PDE4DIP, PLPBP, PPT1,
PTGS1, PXDN, RASGRP1, RBP1, RCAN1, RETREG1, RGS1, RORA, RPS5, RRAGD, RUNX1T1, SAT1, SCP2, SDC2, SERPING1, SFRP4, SLC11A2, SLC2A3, SMYD3, SNHG32, SOCS3, STC1, STC2, SULF1, SYNE1,
TCEAL9, TCF4, TCF7, TFPI2, THBD, THBS4, TM7SF2, TRA2A, TSPAN7, TTC3, TUBA1A, TYROBP, UCHL1, UGCG, VWA5A, WSB1, ZEB1, ZSCAN18

Down-regulated or lower (91):
AKR1B10 ARNT2 ATP1B1 BLCAP CALML3 CCNA2 CCNB2 CCT5 CD24 CDC20 CDC42EP3 CDK1 CEACAM1 CEACAM5 CEACAM7 CLTC DCK ERBB2 FBL FERMT1 FXYD3 GPX2 GRWD1 HBB HMGB2
HMGCS1 HMGCS2 HNRNPAB HOXA10 HPGD HSD17B2 HSPA8 IGHM IGKV1-5 IPO13 IVNS1ABP JCHAIN JUP KLF5 KLK5 KLK6 KRT14 KRT17 KRT5 KRT6B LASP1 LTF MALL MARCKS MELK
MMP7 MRPS30 NEAT1 NOP56 NR1H2 NUP62 PCNA PIP4K2B PLEC PPP3CA PSMG1 PTPRN2 PUF60 RAE1 RNPS1 S100A2 S100A7 S100A9 S100P SCAND1 SERPINB5 SFN SNRPB SPINK1 SRSF5
SYNCRIP TARS1 TIMM9 TM4SF1 TM9SF3 TNFAIP2 TP53 TRIM29 TUBA4A TYMS UBE2C UBE2I VCP VPS28 XBP1 YWHAE
